# Imiquimod

Organism: Homo sapiens
Source: Enrichr library LINCS L1000 Chem Pert Consensus Sigs
Set type: genes differentially expressed after treatment with a drug or compound
Resource: https://maayanlab.cloud/sigcom-lincs/#/Download

Up-regulated or higher (246):
A2M, ABHD6, ADAMTS1, ADD3, ADIRF, ADRB2, AHCY, AK4, AKAP12, AKAP7, ALDH1A3, ALDH5A1, AMD1, ANXA1, APOE, ARHGAP6, ARHGEF6, ARID5B, ARPC5, ASCL1, ASRGL1, ATP5PD, B4GALT6, BARD1, BCL11A,
BEX1, BLNK, BTG3, C2CD2, CAMK2N1, CAP1, CAST, CBFB, CCDC47, CCK, CCL20, CCNG1, CD200, CD52, CD99, CDC42, CDH2, CDK14, CELSR2, CEP70, CFI, CHL1, CHMP6, CLDN10, CLEC11A,
CMC2, CNN1, COBL, COX7B, CPA3, CPVL, CTSC, CX3CL1, CXADR, CXCL1, CXCL2, CXCL3, CXCL6, CXCL8, DAXX, DCBLD2, DEFB1, DHRS9, DIRAS3, DLK1, DPM1, EIF2S1, EMP2, ERG, ERGIC3,
EXTL2, FABP7, FAIM, FAM107A, FAM162A, FAM3C, FERMT2, FGF13, FGFR3, FLT3, GATM, GLDC, GLIPR1, GNAS, GNG11, GOLGA8A, GOLT1B, GPM6B, GPR137B, GYPC, GZMB, HAL, HAT1, HHEX, HS2ST1,
HSPA8, IARS2, ID4, IDH2, IGFBP5, IL1RAP, IL6ST, ITGA4, ITGA6, ITM2C, ITPR1, KCNJ15, KHDRBS3, KLK3, KLRB1, LAMC1, LPXN, LRP4, LSM2, LYN, LYPD1, MAL, MAN1A1, MAP2K6, MARCKSL1,
MCM3AP, METTL5, MME, MMP12, MOB1A, MRPL40, MRTFB, MSMB, MYCL, NASP, NEBL, NELL2, NFATC4, NKX2-2, NME4, NMI, NPTX1, NPTX2, NPTXR, NR2F1, NRN1, NT5E, NTS, NUDT11, NUP37,
NXT1, OLFM1, OLFM4, PAK1, PARM1, PCDH9, PCP4, PDGFD, PDK1, PEG3, PF4, PFKL, PI3, PITPNC1, PLK1, PLLP, PLOD2, PLSCR4, PRAME, PRKCA, PRKCB, PRKCH, PTGDS, RAB23, RAN,
RAP1B, RARRES1, RBBP4, RCAN1, RCN1, REG3A, RELN, RGL1, RHCG, RHOB, RIPK4, RNH1, RPIA, RPL26L1, RPN2, S100A7, S100A9, S100B, S100P, SATB2, SCAMP1, SCAND1, SCNN1A, SCUBE2, SCYL2,
SDC2, SEMA5A, SERPINA3, SERPINA5, SLC15A2, SLC19A1, SLC25A37, SMAGP, SORD, SOSTDC1, SPARC, SPINK5, SPOCK1, SPRR3, SRC, SRPRB, ST6GALNAC2, STEAP1, STOM, STUM, TARBP1, TBL1XR1, TCFL5, TENT5A, TFPI,
TFPI2, TGFBR2, TGFBR3, TIAM1, TMEM100, TMEM47, TNC, TOX3, TRAPPC3, TRIB2, TUBB6, TYRP1, UQCRH, VCL, WASHC4, WFDC1, WWTR1, XRCC5, YRDC, YWHAB, ZBTB18

Down-regulated or lower (242):
ABCC3, ABHD4, ADGRF5, ADIPOQ, ADO, AEBP1, AK1, AKR7A2, ALDH2, AMDHD2, AMIGO2, ANOS1, ANXA3, APH1A, ARNT2, ARPC1A, ASNS, ASPN, ASS1, ATF4, ATP2A3, AXL, BGN, BTBD3, C1QA,
C1QB, CA2, CA3, CASP3, CAVIN3, CBS, CCDC92, CD14, CD163, CD1B, CD1E, CD55, CDA, CDC25B, CEBPB, CHI3L1, CHST15, CILP, CKM, CLCN4, CNPY3, COL10A1, COL16A1, COMP, COQ8A,
CSRP3, CST1, CTH, CTNND1, CTSD, CTSZ, CXCL9, CYP4F11, DCLK1, DDIT3, DDIT4, DEPP1, DHDDS, DIPK1A, DLC1, DOCK4, DOCK9, DPP4, DSE, DUSP11, E2F2, EDN1, EEF1A2, EFEMP1, EHD2,
ELN, EXT1, FABP4, FABP5, FGL2, FMOD, FOSL2, FTH1, FZD2, G0S2, GADD45A, GAL, GAS6, GPX2, GPX3, GRN, GSDME, HBP1, HECA, HERPUD1, HLA-DQA1, HMOX1, HOMER3, HSD17B2, HSPG2,
IFI30, IFRD1, IFT57, IGFBP1, IKBKE, IL1R2, IL32, INHBA, INHBB, ITGAM, ITGB1BP1, ITGBL1, KLF5, KLHL41, KLK5, KRT19, KRT7, L1CAM, LAMB3, LAP3, LBP, LDOC1, LGALS4, LIMA1, LRRC15,
LSM5, LTBP2, MAGEA4, MAP3K7CL, MB, MEST, MFAP2, MFAP5, MICAL2, MLLT11, MTUS1, MYBPC1, MYBPC2, MYH2, MYL1, MYL2, MYO6, MYOF, NFKBIA, NIT1, NNMT, NOTCH1, NOTCH3, NOX4, NPC1,
NSDHL, NUPR1, NXN, OBSL1, OGFRL1, OLFML2A, OLFML2B, OXA1L, PALLD, PAWR, PCK2, PDE4DIP, PDGFRL, PELI1, PER1, PFKM, PIEZO2, PLEKHM1, PLVAP, PLXNC1, PNKP, PON3, POSTN, PPFIA1, PSMB5,
PSTPIP2, PTHLH, PTP4A3, PXDN, RAB2A, RAB9A, RELB, RFTN1, RGCC, RGS13, RGS5, RHOD, RNF115, RTN1, RTN2, RUNX1T1, RYR1, S100A11, S100A14, SCG5, SCPEP1, SDCBP, SFRP1, SFRP4, SFTPB,
SHMT2, SLC31A2, SLC38A1, SLC39A14, SLC3A2, SLC7A11, SLC7A5, SLC7A7, SLN, SORBS3, SPAG1, SPG21, SPINT2, SPP1, SQSTM1, SRD5A1, STUB1, TAX1BP3, TCF7L1, TFAP2A, TH, THBS2, TIMP1, TM4SF1, TNFRSF17,
TNNC1, TNNC2, TNNI1, TNNI2, TNNT1, TPD52, TPM3, TRIB3, TSC22D3, TTN, UCP2, USP7, VAT1, VDR, VTCN1, WDR45, WIPI1
